Organism: Homo sapiens
Source: CM4AI KOLF21J CRISPRi Gene Perturbation Atlas, Harmonizome

Up-regulated genes (208):
ACOT9, ACTR3C, ACY3, ADAM29, ADGRG7, AGR2, AHCYL2, APOL3, APOL6, ARL2, ASCL5, ASNSD1, ATP6V0D2, BRD1, BTG4, C11orf97, C1orf105, C2orf66, CABCOCO1, CACNA1S, CALHM1, CALHM6, CAPN8, CASP5, CATSPERH,
CCDC88A, CCDC9B, CCNI2, CD28, CDK2AP1, CES4A, CFAP184, CHADL, CHIT1, CIMIP2A, CKS1B, CLEC2L, CLEC3A, CLEC7A, COMMD6, COPS8, COX14, CRYGB, CSF3, CYLD, CYP26C1, CYP4F22, DAW1, DDX4, DEFB131A,
DMRTB1, DNAJB8, DND1, DOK7, DSG3, ECM1, EFCAB3, ERICH5, ERVFRD-1, FABP1, FAM111B, FAM135B, FAM163A, FAM186A, FNDC8, FOLR2, FOXO4, FRK, GARIN1A, GARIN1B, GCM2, GCSAM, GIMAP8, GLUD2, GNG14,
GPAT2, GPR149, GPR4, GUCY2F, H2BK1, HKDC1, HLA-DQB2, HLX, HOXC13, HSPB9, IL5RA, IMPG2, INSRR, INTS12, IRF2BP2, ISL1, IZUMO1, KCTD9, KIF12, KLHL38, KLK3, KLK6, KRT15, LAMB4, LBX2,
LITAFD, LOC112694756, LPAR5, LRRC47, MAEL, MAGED4, MGAT5, MGST3, MMP1, MOBP, MPC2, MPLKIP, MS4A7, MSC, MYOC, NFAM1, NOTUM, NPIPA8, NR0B1, ODAPH, OIT3, OPALIN, OR10A2, OR1C1, OR2A7,
OSR2, OXGR1, PABPC1L2A, PAX7, PAX8, PCDH8, PCDHB12, PCDHGA12, PCDHGA4, PCDHGC4, PDCL2, PDILT, PDYN, PHACTR3, PLCH2, POU2F3, POU4F3, PPP1R27, PRB1, PSMA7, PTCRA, RAB6C, RABEPK, RABL3, RACK1,
REEP2, RGCC, RGR, RIIAD1, RNASE6, RNASE9, RNF17, RPL12, RPS14, RS1, RSPH10B2, RTP5, SACK1A, SH3GLB2, SLC12A3, SLC22A16, SLC22A6, SLC22A8, SLC9A3, SLX1B, SNTN, SNX29, SOX12, SPAG8, SPATA31H1,
SRP14, ST13, STING1, STRC, STYXL2, SULT1B1, SYNGR4, TACR2, TAS2R3, TDRD1, TIMELESS, TMEM126A, TMEM134, TMEM271, TMEM275, TMOD4, TRIM7, TRPV6, TTLL1, TWIST1, UGT2B7, UPK3A, URAD, USH1G, USP27X,
VSX1, WFDC2, ZBTB2, ZNF124, ZNF136, ZNF441, ZNF564, ZNF570

Silenced gene: SYNE4
